Organism: Homo sapiens
Source: KnockTF
Method: differential expression after knockdown or knockout of a transcription factor or cofactor; direction is not given

Most changed genes, in the source's order (500):
SLC16A9, HBZ, CD69, BPNT1, PPP1R3C, HBE1, CFH, LYSMD2, EGR1, HINT3, HBA1, TF, TMEM158, HBA2, SCG3, INPP1, NTS, BEX2, VCX, STXBP6, RBM33, CA1, CAVIN2, NMU, LGALS1,
ARAP3, SEMA4D, EPAS1, DMXL2, PLXNA1, S100A4, MS4A3, PDGFD, ELAPOR2, ABCA1, TPD52L1, TUBB4B, QPRT, ALS2, ARHGEF6, CTSH, LGMN, SH3GL3, LYZ, ACSS1, ERMAP, HEMGN, KIT, PIM2, SCARNA9,
CA2, FAM3A, PLEKHH2, HBD, LITAF, SPTA1, COBL, GNG11, GPAT3, ALAS2, STAT5A, FCGR1A, SH3BGRL2, SSR3, H2AC11, NAV2, CAVIN1, ENC1, IGF1, IKBKG, ITM2A, ZNF680, MGAT1, ISG15, TRAP1,
DNAJA1, PRSS8, SLC33A2, COL18A1, IER3, PYGL, NNMT, PPOX, HSPA8, ADGRV1, FCGR2A, CDR2, TMSB10, TRAK2, GYPA, STXBP5, INA, FCF1, CATSPER2, KRCC1, ATP2A3, SCRN1, STK39, NIP7, PPP1R14A,
NAPRT, CLK1, TUBB7P, ZNF362, LONRF2, DDX19B, PFKFB4, EID2B, CDX2, NDUFB10, GLG1, AQP10, TFDP2, BLVRB, CAT, DNAJB1, SERPINI1, MPC2, TMOD1, CLIC1, EXOSC4, DUSP23, SLC37A4, UBE3C, KATNB1,
FAM107B, PRRC2A, TENT4B, RRAGD, SLC39A8, RBM39, TSPAN18, BAMBI, NOL6, SPATS2L, IMPA2, SPNS1, CFLAR, TUBB1, SOCS1, NUDT3, GFOD1, INSIG1, ATP6V0E2, KIF21A, RHCE, H3C10, MKNK2, GYPE, TENT5C,
MYH9, EEIG2, ZNF425, AP1S2, AIF1L, HBQ1, FAM171A1, CMTM6, MBOAT7, MARCKS, EP400, RNASET2, VMA22, TUBB2A, MYL4, PIGQ, TNFRSF1A, VPS35, EZH2, RELN, DNAJA3, EPHX2, NSMCE1, HEPACAM2, PITPNM1,
REEP6, ITFG1, RSPRY1, PCNX3, SH2B3, RBPMS2, BATF3, RIC8A, PLCL2, BCYRN1, AKNA, ABLIM1, FOXA3, NPW, SLC35B2, MFSD11, PRKAR2A, BMS1P1, ZNF689, CNOT1, PAQR4, KCTD5, PSPH, SH3BGRL3, TRIB2,
PGD, RNF125, ZSWIM8, KEL, USP7, SERTAD1, FCGRT, FLYWCH2, ZMIZ1, TDP1, IL6, PDXDC1, NRGN, TMEM14A, NME4, RFWD3, NINJ2, BSDC1, PHKB, ADGRE2, UROS, ATXN7L3, RIPOR1, ANKRD10, RENBP,
HSPA1B, XRCC2, UTP4, WRAP73, MRPS6, EFNA1, DUT, RSL1D1, PLAU, MMD, RHBDD2, XRCC1, STC2, HRC, ITPKA, WDR6, RCOR2, ACER3, MARCKSL1, GPD1L, CDKN1C, TXLNA, ALDOA, ITGAV, RALGDS,
HNRNPC, CDKN1A, PYCARD, SSX2IP, GCSH, GLS, ABCB6, CCBE1, ARHGDIA, AARS1, MRPL1, BLOC1S1, ABRAXAS1, FAM178B, ZNF581, SAT1, OAF, SERPINE2, PPP3CB, WWP2, SERPINF1, LHFPL2, AMHR2, PHLDA1, MYBPHL,
FAM89A, GM2A, VIM, DCBLD2, AGAP3, LRP3, NOSTRIN, PURB, GFOD3P, DDIT3, COG4, RHD, GRWD1, SNAPC4, KEAP1, KIAA0513, ARRDC4, PPFIBP2, NABP1, HIRIP3, MAGEA1, SATB2, NIF3L1, CCPG1, CTSV,
PYGB, CITED2, ATP6V0E1, PLIN5, SLC22A15, TMEM154, DNAJB6, H2BC8, NQO2, TMOD2, CARHSP1, PSMD7, TMEM135, RNU11, SNORD104, SESN1, SNORA67, TST, CRYAB, DECR2, RAB11FIP3, PPP1R16B, TAC3, NR2F2, IRAK2,
ZNF682, SLC35A4, KISS1R, TBC1D9B, LOC728855, NBPF10, LOC100128288, TESK2, ZNF777, DBNDD1, ITPR1, NUP43, IFI6, CPVL, SLC25A42, H2BC21, KYAT1, H2AC18, CYP2R1, DNAJC10, TENT2, SNTA1, PTPRH, ATP11B, AGK,
MGAT3, COX20, DYNLL1, NOMO2, SAMD9, SF3B5, RRN3, ABI2, CUL2, NUPR1, HECTD1, LOC389765, FECH, CD44, ANTKMT, GSTM2, PHACTR1, DEDD, CMKLR2, ARF3, TFRC, PRSS21, NASP, LOC644936, SIAH2,
EIF2B3, PRMT3, ENO3, SGSH, ZC3H15, TM6SF1, EVI5, CNRIP1, TBC1D14, DSTYK, EIF2S2, SMAD5, ACVRL1, XTBD1, HAGH, FANCG, PLOD2, GDF15, RAB3IL1, MRPS2, UQCRC2, BNIP3L, IER2, CPEB4, SURF6,
TNFRSF12A, NISCH, CDK6, CD302, LRP5L, CHMP5, PLEKHA7, SSBP2, GOLGA8B, KIF22, DNAJC7, LONP2, RNF170, TNFAIP3, E2F4, MIGA1, H3C7, FLNB, DYNC2I1, EHBP1, ESRRA, NIPSNAP1, ESYT1, PRG2, PFN2,
TSPAN32, ADD3, GSTO1, CDRT4, SACK1H, NIBAN1, PLCL1, MAPK3, CD33, GAMT, MLL4, SLC25A21, FOXJ2, FHL3, NUP214, SNX5, GOLGA3, SNHG4, CTSB, IGFL2, RHOG, SLC61A1, CUEDC1, TMEM179B, BST2,
FAM234A, PHACTR2, STAT1, SRRD, KLHL8, ISOC2, FBLN2, P2RX4, ZNF175, MORC2, CFAP74, CMTM7, GPS2, PPP3R1, RNF181, HDC, RC3H2, AHI1, CYP3A5, UBXN2A, ATF5, ZMAT3, DUSP19, TP53INP1, ZNF429,
TAGLN2, MCRIP1, NDUFA6, TBC1D8, PRMT7, MOGS, HIPK2, MIDN, FOXK1, ATP6V0C, ATG12, IMMP2L, TRIM38, CCNY, ETV6, FKBP5, GATA2, LTBR, AQP3, PARN, RAC2, TDH, LOXL4, TM7SF3, SDF2

Perturbed factor: KLF3 (DataSet_01_221)
